Gene set: CPC001 HA1E 6H-ag-879-10.0
Species: Homo sapiens
Database: Enrichr library LINCS L1000 Chem Pert
Set type: genes differentially expressed after treatment with a drug or compound
Resource: https://clue.io/

Up-regulated or higher (72):
- ACTL7A (actin like 7A)
- ADGRE5 (adhesion G protein-coupled receptor E5)
- ADH5 (alcohol dehydrogenase 5 (class III), chi polypeptide)
- ADRB3 (adrenoceptor beta 3)
- AGRN (agrin)
- AKAP13 (A-kinase anchoring protein 13)
- ALDH3A2 (aldehyde dehydrogenase 3 family member A2)
- ALG12 (ALG12 alpha-1,6-mannosyltransferase)
- ANKRD2 (ankyrin repeat domain 2)
- APOBEC3G (apolipoprotein B mRNA editing enzyme catalytic subunit 3G)
- ARHGDIA (Rho GDP dissociation inhibitor alpha)
- ASRGL1 (asparaginase and isoaspartyl peptidase 1)
- BIRC3 (baculoviral IAP repeat containing 3)
- BTF3P11 (basic transcription factor 3 pseudogene 11)
- C2CD5 (C2 calcium dependent domain containing 5)
- C5 (complement C5)
- CD320 (CD320 molecule)
- CMAS (cytidine monophosphate N-acetylneuraminic acid synthetase)
- CNOT6 (CCR4-NOT transcription complex subunit 6)
- CRIPT (CXXC repeat containing interactor of PDZ3 domain)
- CYP2E1 (cytochrome P450 family 2 subfamily E member 1)
- CYP2W1 (cytochrome P450 family 2 subfamily W member 1)
- DCAF11 (DDB1 and CUL4 associated factor 11)
- DTL (denticleless E3 ubiquitin protein ligase adapter)
- DYNC2LI1 (dynein cytoplasmic 2 light intermediate chain 1)
- EAF2 (ELL associated factor 2)
- ECD (ecdysoneless cell cycle regulator)
- EID1 (EP300 interacting inhibitor of differentiation 1)
- ERG (ETS transcription factor ERG)
- GREM2 (gremlin 2, DAN family BMP antagonist)
- HFE (homeostatic iron regulator)
- HSD17B11 (hydroxysteroid 17-beta dehydrogenase 11)
- IGF2R (insulin like growth factor 2 receptor)
- IGLV6-57 (immunoglobulin lambda variable 6-57)
- ITGA1 (integrin subunit alpha 1)
- KAZN (kazrin, periplakin interacting protein)
- KDSR (3-ketodihydrosphingosine reductase)
- KLHL9 (kelch like family member 9)
- LEPR (leptin receptor)
- MAP2K2 (mitogen-activated protein kinase kinase 2)
- MEIS3P1 (Meis homeobox 3 pseudogene 1)
- MNAT1 (MNAT1 component of CDK activating kinase)
- MTMR7 (myotubularin related protein 7)
- NBR1 (NBR1 autophagy cargo receptor)
- NCR3 (natural cytotoxicity triggering receptor 3)
- NR3C1 (nuclear receptor subfamily 3 group C member 1)
- P2RY2 (purinergic receptor P2Y2)
- PARD3 (par-3 family cell polarity regulator)
- PHC1 (polyhomeotic homolog 1)
- PTPRJ (protein tyrosine phosphatase receptor type J)
- RBM15B (RNA binding motif protein 15B)
- RTN3 (reticulon 3)
- SLC27A3 (solute carrier family 27 member 3)
- SMYD3 (SET and MYND domain containing 3)
- SNCA (synuclein alpha)
- TBC1D1 (TBC1 domain family member 1)
- TCP10L3 (t-complex 10 like 3 (pseudogene))
- TGM2 (transglutaminase 2)
- THAP11 (THAP domain containing 11)
- TNK2 (tyrosine kinase non receptor 2)
- TRIM13 (tripartite motif containing 13)
- ZNF821 (zinc finger protein 821)
- ZNF83 (zinc finger protein 83)
- ZNF862 (zinc finger protein 862)
- ZSCAN18 (zinc finger and SCAN domain containing 18)
- ZSCAN2 (zinc finger and SCAN domain containing 2)
- ZSCAN5A (zinc finger and SCAN domain containing 5A)
- ZSWIM1 (zinc finger SWIM-type containing 1)
- ZWILCH (zwilch kinetochore protein)
- ZWINT (ZW10 interacting kinetochore protein)
- ZXDB (zinc finger X-linked duplicated B)
- ZXDC (ZXD family zinc finger C)

Down-regulated or lower (33):
DNPH1 TUBB6 XK TSPAN3 ATP2B2 EPAS1 BTN2A2 EFCAB11 ELOVL6 EHD3 DEPDC1 RAE1 RNPS1 IL1R1 ASIC2 KEAP1 FHL2 ACOX3 LHCGR NALF2 HCG4 AICDA ASGR1 SATB1 YWHAE
PSMB10 ACAT2 CETN2 OPLAH CRYZ GRN COL4A1 DENR
